Organism: Homo sapiens
Source: CM4AI KOLF21J CRISPRi Gene Perturbation Atlas, Harmonizome

Up-regulated genes (295):
ACER1, ACSM4, ACTL8, ADRA2A, ADTRP, ALDH8A1, ALX4, AMBP, AMER2, AMN, AMOTL2, ANGPTL1, ANKRD22, ANKRD61, ARFGAP1, ARHGEF26, ASAH2, ASCL3, ASGR1, AVPR1B, BABAM1, BFSP2, BOLL, BTNL8, BUB1B-PAK6,
C10orf53, C10orf95, C11orf42, C11orf97, C1orf162, C22orf31, C6orf58, C8G, C9orf152, C9orf43, CALB1, CALR, CARD6, CARMIL3, CATSPERD, CBR4, CCDC188, CCDC9B, CCNI, CD160, CD5, CD6, CDC25C, CDH22, CDK2AP2,
CELF3, CER1, CFAP300, CFAP45, CFAP47, CFAP74, CFB, CFHR3, CHRNA5, CHRND, CHST5, CIB4, CITED1, CLEC20A, CLYBL, COPG2, COX6A2, COXFA4L2, COXFA4L3, CPO, CR1L, CRYBB3, CRYGB, CSAG2, CSTA,
CWH43, DEFB134, DEPDC4, DEPP1, DGCR6, DMRTC1, DPM2, DPPA3, DRICH1, DUSP12, DUSP28, DUSP8, DYNAP, EFCAB3, EIF2AK3, EIF4A2, ENTPD7, EPSTI1, ERCC6L, ERICH6, EXOC3L1, F2RL3, FAM178B, FAM9B, FAN1,
FBXO11, FGD2, FTSJ3, FXYD7, GABRA1, GADL1, GALNT15, GCSAML, GDF6, GJB1, GJB5, GLTP, GOLGA6D, GPAA1, GPR137, GPX5, GREM1, GRM8, GRXCR2, GSDMA, GYS2, H3C14, H3C8, HBA1, HDAC3,
HIPK4, HLA-DMB, HNF1A, HSPA5, HSPA6, HUNK, IL19, IL1B, IL1R1, IL6, IQSEC2, ISM2, KATNBL1, KATNIP, KCNJ9, KIF2B, KLHDC1, KRT39, LAMB3, LGALS4, LOC112694756, LOC124902436, LRG1, LRP4, LY6K,
MBLAC1, MBOAT4, MEF2C, MINAR2, MR1, MSMP, MYMK, MYO1A, NCKAP5L, NDP, NFAT5, NIPAL4, NKX2-4, NLRP1, NLRP14, NOTCH2NLB, NPPA, NPRL2, NSL1, NUDT19, NUPR1, NXPH4, NYX, OMG, OOSP3,
OR10K1, OR13A1, OR13G1, OR13H1, OR2T8, OR3A2, OR56B2, OXER1, P3H4, PADI1, PANK1, PCBD1, PCDHA3, PCDHB11, PCDHB9, PCDHGB4, PCDHGB5, PDIA6, PDLIM1, PEBP4, PIK3C2G, PLA1A, PLVAP, PPM1M, PPP3CB,
PRDM12, PRH2, PRICKLE4, PRIMA1, PROP1, PSORS1C2, PSPN, PTGER3, PTPN20, RAB12, RAB36, RANBP3L, RAP2A, RAX, RFX1, RHOJ, RIOX2, RNF111, RSPH14, RTF2, SACM1L, SCN2B, SCPPPQ1, SCRT1, SEC14L4,
SEC16A, SEC61G, SERTAD3, SGCG, SHC1, SIL1, SIX3, SLC22A6, SLC23A3, SLC26A1, SLC2A2, SLC35B3, SLC6A1, SLFN12L, SLITRK6, SMG8, SND1, SNX20, SOSTDC1, SOX1, SOX18, SOX4, SP5, SP6, SPEF2,
SPMIP6, SRPK3, SST, ST3GAL2, ST6GALNAC2, STMN4, STYK1, SUPT7L, SUSD6, SYNE3, TAL2, TARDBP, TCERG1L, TEKT5, TGFBRAP1, TGM6, TIMD4, TIMM22, TM4SF20, TMC3, TMEM59L, TMF1, TMPRSS12, TOMM20, TRADD,
TREX2, TRMT112, TYR, UNC45B, UXS1, VASH1, VASH2, VASN, VCX, VIT, VWA3B, VWA7, WT1, XAF1, YIPF5, ZC2HC1B, ZNF24, ZNF354C, ZNF415, ZNF641

Silenced gene: UBE2G2
